Organism: Homo sapiens
Source: Harmonizome dataset LINCS L1000 CMAP Signatures of Differentially Expressed Genes for Small Molecules
Set type: small molecule perturbation
Association: gene-small molecule associations by differential expression of gene following small molecule perturbation
Measurement: gene expression by L1000 assay

Increased expression (48):
- TBC1D31 (TBC1 domain family member 31)
- C1S (complement C1s)
- H1-0 (H1.0 linker histone)
- CHI3L1 (chitinase 3 like 1)
- STC2 (stanniocalcin 2)
- ISLR (immunoglobulin superfamily containing leucine rich repeat)
- DDIT4 (DNA damage inducible transcript 4)
- FABP7 (fatty acid binding protein 7)
- TNS1 (tensin 1)
- MAMLD1 (mastermind like domain containing 1)
- DKK1 (dickkopf Wnt signaling pathway inhibitor 1)
- DSP (desmoplakin)
- NDRG2 (NDRG family member 2)
- INSR (insulin receptor)
- DRC9 (dynein regulatory complex subunit 9)
- GABRP (gamma-aminobutyric acid type A receptor subunit pi)
- CYP26B1 (cytochrome P450 family 26 subfamily B member 1)
- WASF3 (WASP family member 3)
- NPY1R (neuropeptide Y receptor Y1)
- ANPEP (alanyl aminopeptidase, membrane)
- SLC31A2 (solute carrier family 31 member 2)
- OPN3 (opsin 3)
- SERPINA3 (serpin family A member 3)
- SERPINE1 (serpin family E member 1)
- SCGB2A2 (secretoglobin family 2A member 2)
- PEBP1 (phosphatidylethanolamine binding protein 1)
- NFKBIA (NFKB inhibitor alpha)
- HSP90B1 (heat shock protein 90 beta family member 1)
- HOXC6 (homeobox C6)
- TSPYL5 (TSPY like 5)
- MICAL2 (microtubule associated monooxygenase, calponin and LIM domain containing 2)
- S100A7 (S100 calcium binding protein A7)
- SERPING1 (serpin family G member 1)
- ANO1 (anoctamin 1)
- RBM3 (RNA binding motif protein 3)
- POSTN (periostin)
- ALOX15B (arachidonate 15-lipoxygenase type B)
- ZBTB16 (zinc finger and BTB domain containing 16)
- KRT14 (keratin 14)
- 1060P11.3
- PIP (prolactin induced protein)
- NAAA (N-acylethanolamine acid amidase)
- RPL37A (ribosomal protein L37a)
- STEAP1 (STEAP family member 1)
- CDH11 (cadherin 11)
- TFAP2B (transcription factor AP-2 beta)
- COL3A1 (collagen type III alpha 1 chain)
- OXTR (oxytocin receptor)

Decreased expression (32):
- SPINK1 (serine peptidase inhibitor Kazal type 1)
- AMIGO2 (adhesion molecule with Ig like domain 2)
- CYBB (cytochrome b-245 beta chain)
- CPA3 (carboxypeptidase A3)
- SLC75A1 (solute carrier family 75 member 1)
- ATP9A (ATPase phospholipid transporting 9A)
- IGL (immunoglobulin lambda locus)
- HPSE (heparanase)
- SAMSN1 (SAM domain, SH3 domain and nuclear localization signals 1)
- CXADR (CXADR cell adhesion molecule)
- CASP1 (caspase 1)
- ID1 (inhibitor of DNA binding 1)
- FSD1 (fibronectin type III and SPRY domain containing 1)
- ERAP1 (endoplasmic reticulum aminopeptidase 1)
- ID3 (inhibitor of DNA binding 3)
- BLNK (B cell linker)
- CADM1 (cell adhesion molecule 1)
- FBN2 (fibrillin 2)
- TFF2 (trefoil factor 2)
- OLR1 (oxidized low density lipoprotein receptor 1)
- CRISP3 (cysteine rich secretory protein 3)
- EFEMP1 (EGF-like fibulin extracellular matrix protein 1)
- CEACAM6 (CEA cell adhesion molecule 6)
- ZNF586 (zinc finger protein 586)
- TXNDC9 (thioredoxin domain containing 9)
- TLR4 (toll like receptor 4)
- CD9 (CD9 molecule)
- ALOX5AP (arachidonate 5-lipoxygenase activating protein)
- LPAR6 (lysophosphatidic acid receptor 6)
- NOTCH1 (notch receptor 1)
- CTNND1 (catenin delta 1)
- TNNT1 (troponin T1, slow skeletal type)

Gene set: BRD-A47633927_-666_HEPG2_6.0_h_10.0_um
